CPC012 MCF7 24H-BRD-A63583287-10.0
Homo sapiens, Enrichr library LINCS L1000 Chem Pert

Set type: genes differentially expressed after treatment with a drug or compound
Resource: https://clue.io/

Up-regulated or higher (127):
AAK1 AASS ABCA1 ABCC6 ACTG1 ADCYAP1 ADRA1A ALDOB ANKRA2 ANKRD12 ANP32A APEH ARID1A ASB4 ASXL2 ATP6V0A2 ATRAID AZGP1P1 BAP1 BCL7C BLVRB BMP7 BNC2 C11ORF48 C6orf62
CAPG CAPRIN1 CAPZA2 CCL25 CCNB1 CCR9 CD81 CDC40 CDC45 CDH15 CDHR1 CEP68 CFH CLN3 CLU CREB1 CREBL2 CRKL CROCC CYLD DBH DDX60 DEXI DICER1 DLGAP2
DNAI2 DNASE1L1 DPYSL3 DTL DYRK2 EDEM3 ELAC2 ENDOU ENSA EP300 EPHA3 ERGIC3 ERLIN1 ESR1 ETV2 F13B FAM149B1 FAM234B FAM53C FBXL14 FBXO24 FN1 GAPDH GBE1 GNL3L
GPC1 GRID2 HEBP1 HEMK1 HERC6 HLTF HNRNPH2 HSPA13 HSPH1 IGHM IL16 INVS IQGAP1 ISYNA1 KAT7 KCNK7 KHDRBS3 KNG1 KPNA6 LILRB3 LOX LOXL1 LYRM1 MELK MIA2
MPC2 MPIG6B NEU2 NPEPL1 NPR2 OARD1 PKP3 PODNL1 PRC1 PRY PTK2B RABL6 RFC2 RHOV RNF34 SH3BP5 SMC1A SPACA9 SPICE1 SYNGR3 TANK TJAP1 TMEM258 UBQLN2 VWA7
WASHC3 ZNF586

Down-regulated or lower (114):
ATP6V0B, RETREG2, ALDH6A1, CELA2B, MNAT1, EFCAB14, WIPF2, ADAMTS7, ST3GAL5, HMGB3, PLK1, OR10J1, ALDH9A1, TIMM17B, TNFRSF4, TMEM97, ADK, CTTN, SRC, CCDC33, LRRC41, CDK16, CTDSP2, ALDOA, CALR,
APOC4, ARHGEF17, IFT81, CPSF7, GAR1, SH2D3A, CNOT4, SPAG7, DBP, IHH, NET1, MSH6, ATP2A3, FBRS, CR2, GFPT1, KLHL22, SLC22A17, BCL6, GPD2, ARRB2, CLEC1B, TPD52L2, TRAPPC6A, AGK,
HLA-DRA, LSR, ALDH3B1, CAPRIN1, ETAA1, HLA-DMA, CAPN9, CD3G, CACNG1, NR4A3, ASMT, TBC1D31, DICER1, ARHGAP35, FBXO11, ID2, ATP6V1D, DNAH6, LINC01565, CASP10, KIFBP, DDX27, BAZ2A, FRZB, ALPG,
TGFBR2, CSTF1, FMO2, APAF1, CD40, CYP1A1, CACNG2, TIAM1, CREBBP, ARF1, CCDC40, ARL6IP4, KRT31, CDHR5, SUGCT, RAB27A, CSGALNACT2, CAPNS1, ADAM5, ZNF451, GABRA4, NRP1, ZNF132, CDC25A, ASB8,
ADCY9, ADAMTS6, CLEC5A, DIMT1, WSB1, STAT5B, CRYBB1, PMS2P1, DCP1A, POP4, GPR161, DUSP3, CAPN2, OPTN
